Gene list: CPC007 A375 24H-ncgc00011606-02-10.0
Species: Homo sapiens
Database: Enrichr library LINCS L1000 Chem Pert
Set type: genes differentially expressed after treatment with a drug or compound
Resource: https://clue.io/

Up-regulated or higher (61):
- ACTG1 (actin gamma 1)
- ADCY2 (adenylate cyclase 2)
- ADCYAP1 (adenylate cyclase activating polypeptide 1)
- ADD3 (adducin 3)
- ADH5 (alcohol dehydrogenase 5 (class III), chi polypeptide)
- AMDHD2 (amidohydrolase domain containing 2)
- AQP1 (aquaporin 1 (Colton blood group))
- ASRGL1 (asparaginase and isoaspartyl peptidase 1)
- ATP2B1 (ATPase plasma membrane Ca2+ transporting 1)
- AURKA (aurora kinase A)
- BAX (BCL2 associated X, apoptosis regulator)
- BUB1 (BUB1 mitotic checkpoint serine/threonine kinase)
- C2CD5 (C2 calcium dependent domain containing 5)
- C5 (complement C5)
- CCDC144A (coiled-coil domain containing 144A)
- CCDC30 (coiled-coil domain containing 30)
- CCL25 (C-C motif chemokine ligand 25)
- CCND1 (cyclin D1)
- CDH3 (cadherin 3)
- CDHR1 (cadherin related family member 1)
- CDKN2D (cyclin dependent kinase inhibitor 2D)
- CEP72 (centrosomal protein 72)
- CEP76 (centrosomal protein 76)
- CLDN7 (claudin 7)
- CMPK1 (cytidine/uridine monophosphate kinase 1)
- CNTN1 (contactin 1)
- COL4A3 (collagen type IV alpha 3 chain)
- COL8A2 (collagen type VIII alpha 2 chain)
- CTRB2 (chymotrypsinogen B2)
- EHD1 (EH domain containing 1)
- EMC7 (ER membrane protein complex subunit 7)
- EPN2 (epsin 2)
- EPOR (erythropoietin receptor)
- ERLIN1 (ER lipid raft associated 1)
- FRZB (frizzled related protein)
- GAPDH (glyceraldehyde-3-phosphate dehydrogenase)
- GHR (growth hormone receptor)
- GOLGA2 (golgin A2)
- GRID2 (glutamate ionotropic receptor delta type subunit 2)
- GRIK1 (glutamate ionotropic receptor kainate type subunit 1)
- HSD17B11 (hydroxysteroid 17-beta dehydrogenase 11)
- KCNK5 (potassium two pore domain channel subfamily K member 5)
- KRT4 (keratin 4)
- MAIP1 (matrix AAA peptidase interacting protein 1)
- MNAT1 (MNAT1 component of CDK activating kinase)
- NAXD (NAD(P)HX dehydratase)
- NOSIP (nitric oxide synthase interacting protein)
- NOTCH1 (notch receptor 1)
- NPRL3 (NPR3 like, GATOR1 complex subunit)
- NR0B1 (nuclear receptor subfamily 0 group B member 1)
- NR0B2 (nuclear receptor subfamily 0 group B member 2)
- NRIP1 (nuclear receptor interacting protein 1)
- PHKB (phosphorylase kinase regulatory subunit beta)
- PLXND1 (plexin D1)
- POLD4 (DNA polymerase delta 4, accessory subunit)
- PPIA (peptidylprolyl isomerase A)
- PRKAG2 (protein kinase AMP-activated non-catalytic subunit gamma 2)
- PTK2B (protein tyrosine kinase 2 beta)
- SLC27A3 (solute carrier family 27 member 3)
- SOS2 (SOS Ras/Rho guanine nucleotide exchange factor 2)
- THAP11 (THAP domain containing 11)

Down-regulated or lower (43):
AFM AHCYL2 AK2 ARL4C ATP5MJ BBS4 BEND5 CACNA1I CDK10 COX7A2 COX7B CRB1 DRD1 ECEL1 EDA2R ERLIN1 GATA1 HUNK HUS1 ID4 IFNA14 IQCH IQSEC3 ITCH MTCL1
MYO1F NR3C1 NR3C2 OR10J1 PKLR PLEKHH3 PPID PPIE PTPN13 RGS5 RPL18 RREB1 SUB1 WNT7A WSB2 ZWILCH ZXDB ZXDC
